trichostatin A-4954
Homo sapiens, Harmonizome dataset CMAP Signatures of Differentially Expressed Genes for Small Molecules

Set type: small molecule perturbation
Association: gene-small molecule associations by differential expression of gene following small molecule perturbation
Measurement: gene expression by microarray

Increased expression (99):
ACSBG1, ADD3, ADM, AHNAK2, ALDOC, APLP1, ARMCX2, BAIAP3, BMP7, CAVIN1, CCDC85C, CCN2, CDKN1C, CDKN2D, CEP112, CLGN, CORO1A, CRISPLD2, CSRP2, CXADR, CYLD, CYP46A1, CYRIA, DHRS2, DLX2,
DNAI7, DNAJB4, DNAJC12, DNAJC6, DPYSL4, EFNB3, ELOVL4, FADS3, FAM13A, FKBP1B, FSCN1, FYN, GEM, GLDC, GLRX, GRK5, GTF2B, HEY1, IFIT1, KIF13B, KIF5C, KIFAP3, LARP6, LIMA1, MAP1B,
MAPRE2, MAST3, MLF1, MMD, NAP1L3, NES, NIPAL3, NME5, NPC1, NXN, OASL, PADI3, PDE4DIP, PIK3CD, PKNOX2, PLAC1, PLLP, PRPH, RAI2, RGL1, RGS2, RNASE4, RND1, RPL3L, RTN2,
RUNDC3B, SELENOP, SERPINB5, SERPINB9, SERPINI1, SH3GL3, SIRT4, SLC17A7, SLC1A1, ST3GAL5, STON1, STXBP1, SYT11, TBXA2R, TENT5C, TMEM45A, TTLL7, TUBA4A, TUFT1, WDR19, WIPI1, ZDHHC11, ZNF10, ZNF204P

Decreased expression (100):
- GABPB1 (GA binding protein transcription factor subunit beta 1)
- BCL11B (BCL11 transcription factor B)
- ARHGEF5 (Rho guanine nucleotide exchange factor 5)
- ZNF675 (zinc finger protein 675)
- UBXN8 (UBX domain protein 8)
- ZNF692 (zinc finger protein 692)
- RASGRP1 (RAS guanyl releasing protein 1)
- ZHX2 (zinc fingers and homeoboxes 2)
- FJX1 (four-jointed box kinase 1)
- POLR3D (RNA polymerase III subunit D)
- EFNA1 (ephrin A1)
- SREK1 (splicing regulatory glutamic acid and lysine rich protein 1)
- IMPACT (impact RWD domain protein)
- PHLDA3 (pleckstrin homology like domain family A member 3)
- LRFN4 (leucine rich repeat and fibronectin type III domain containing 4)
- P2RY6 (pyrimidinergic receptor P2Y6)
- SMAD7 (SMAD family member 7)
- POGK (pogo transposable element derived with KRAB domain)
- MACROH2A2 (macroH2A.2 histone)
- GPR87 (G protein-coupled receptor 87)
- SENP6 (SUMO specific peptidase 6)
- LUC7L2 (LUC7 like 2, pre-mRNA splicing factor)
- TRIB3 (tribbles pseudokinase 3)
- DKK1 (dickkopf Wnt signaling pathway inhibitor 1)
- ZNHIT2 (zinc finger HIT-type containing 2)
- USP5 (ubiquitin specific peptidase 5)
- ZIC1 (Zic family zinc finger 1)
- CBFA2T3 (CBFA2/RUNX1 partner transcriptional co-repressor 3)
- TLCD3A (TLC domain containing 3A)
- MEPCE (methylphosphate capping enzyme)
- HIVEP1 (HIVEP zinc finger 1)
- ADNP (activity dependent neuroprotector homeobox)
- STC2 (stanniocalcin 2)
- NPY1R (neuropeptide Y receptor Y1)
- TGFB3 (transforming growth factor beta 3)
- NUAK1 (NUAK family kinase 1)
- OR7E47P (olfactory receptor family 7 subfamily E member 47 pseudogene)
- FOXA1 (forkhead box A1)
- KEAP1 (kelch like ECH associated protein 1)
- SPHK1 (sphingosine kinase 1)
- UCK2 (uridine-cytidine kinase 2)
- IRX5 (iroquois homeobox 5)
- METTL8 (methyltransferase 8, tRNA N3-cytidine)
- NRIP1 (nuclear receptor interacting protein 1)
- UBTF (upstream binding transcription factor)
- CASD1 (CAS1 domain sialic acid O acetyltransferase 1)
- EGR3 (early growth response 3)
- ZNF787 (zinc finger protein 787)
- SRSF4 (serine and arginine rich splicing factor 4)
- MCM9 (minichromosome maintenance 9 homologous recombination repair factor)
- NFKB1 (nuclear factor kappa B subunit 1)
- ADRA2C (adrenoceptor alpha 2C)
- ESRP2 (epithelial splicing regulatory protein 2)
- PRR15L (proline rich 15 like)
- METTL16 (methyltransferase 16, RNA N6-adenosine)
- PPRC1 (PPARG related coactivator 1)
- GABPA (GA binding protein transcription factor subunit alpha)
- ZNF573 (zinc finger protein 573)
- INHBB (inhibin subunit beta B)
- ADGRA3 (adhesion G protein-coupled receptor A3)
- IRS1 (insulin receptor substrate 1)
- AP5S1 (adaptor related protein complex 5 subunit sigma 1)
- BATF (basic leucine zipper ATF-like transcription factor)
- BANP (BTG3 associated nuclear protein)
- TRIM16 (tripartite motif containing 16)
- UNKL (unk like zinc finger)
- MYC (MYC proto-oncogene, bHLH transcription factor)
- ZNF688 (zinc finger protein 688)
- MSL1 (MSL complex subunit 1)
- CISH (cytokine inducible SH2 containing protein)
- XBP1 (X-box binding protein 1)
- GTF2I (general transcription factor IIi)
- SCRN1 (secernin 1)
- CALHM2 (calcium homeostasis modulator family member 2)
- C11orf68 (chromosome 11 open reading frame 68)
- COIL (coilin)
- CTDSP1 (CTD small phosphatase 1)
- ZNF665 (zinc finger protein 665)
- TSKU (tsukushi, small leucine rich proteoglycan)
- ACKR3 (atypical chemokine receptor 3)
- SMG9 (SMG9 nonsense mediated mRNA decay factor)
- TRPS1 (transcriptional repressor GATA binding 1)
- CTCF (CCCTC-binding factor)
- TRIM8 (tripartite motif containing 8)
- YJU2 (YJU2 splicing factor homolog)
- SLC6A14 (solute carrier family 6 member 14)
- NSMAF (neutral sphingomyelinase activation associated factor)
- SETD1B (SET domain containing 1B, histone lysine methyltransferase)
- EOGT (EGF domain specific O-linked N-acetylglucosamine transferase)
- BRINP3 (BMP/retinoic acid inducible neural specific 3)
- LMNB1 (lamin B1)
- ASPSCR1 (ASPSCR1 tether for SLC2A4, UBX domain containing)
- FAM30A (family with sequence similarity 30 member A)
- CCND1 (cyclin D1)
- SNHG20 (small nucleolar RNA host gene 20)
- NSD1 (nuclear receptor binding SET domain protein 1)
- LTBR (lymphotoxin beta receptor)
- SETMAR (SET and mariner transposase domain methyltransferase)
- HIRIP3 (HIRA interacting protein 3)
- REV1 (REV1 DNA directed polymerase)
